Set: GSE133516_5_v_1_kat7_human
Species: Homo sapiens
Database: Harmonizome dataset RummaGEO Gene Perturbation Signatures
Description: rna molm13 ctrl d3 cell line wildtype days knockout day3 human vs rna molm13 kat7ko d3 cell line days knockout day3 human (RummaGEO, )
Study: GSE133516
Link: https://rummageo.com/term-search?q=GSE133516
Set type: gene perturbation
Association: gene-gene perturbation associations by differential expression of genes across RNA-seq samples from NCBI GEO
Measurement: gene expression by RNA-seq

Increased expression (139):
- ACER3 (alkaline ceramidase 3)
- ACTA2 (actin alpha 2, smooth muscle)
- ACYP2 (acylphosphatase 2)
- ADA2 (adenosine deaminase 2)
- AKIRIN1 (akirin 1)
- ALDH3B1 (aldehyde dehydrogenase 3 family member B1)
- ANKRD22 (ankyrin repeat domain 22)
- ANXA1 (annexin A1)
- AP1S2 (adaptor related protein complex 1 subunit sigma 2)
- APBB1 (amyloid beta precursor protein binding family B member 1)
- APOBEC3C (apolipoprotein B mRNA editing enzyme catalytic subunit 3C)
- ARRB2 (arrestin beta 2)
- ARSA (arylsulfatase A)
- B3GALT5 (beta-1,3-galactosyltransferase 5)
- BBS2 (Bardet-Biedl syndrome 2)
- BLOC1S2 (biogenesis of lysosomal organelles complex 1 subunit 2)
- BLVRB (biliverdin reductase B)
- BMF (Bcl2 modifying factor)
- BPI (bactericidal permeability increasing protein)
- BTG1 (BTG anti-proliferation factor 1)
- C1orf162 (chromosome 1 open reading frame 162)
- CACNA2D3 (calcium voltage-gated channel auxiliary subunit alpha2delta 3)
- CASP1 (caspase 1)
- CCDC149 (coiled-coil domain containing 149)
- CCNA1 (cyclin A1)
- CD101 (CD101 molecule)
- CD44 (CD44 molecule (IN blood group))
- CDC42EP4 (CDC42 effector protein 4)
- CEBPD (CCAAT enhancer binding protein delta)
- CES1 (carboxylesterase 1)
- CFP (complement factor properdin)
- COL6A2 (collagen type VI alpha 2 chain)
- CPLANE1 (ciliogenesis and planar polarity effector complex subunit 1)
- CSF1R (colony stimulating factor 1 receptor)
- CSF3R (colony stimulating factor 3 receptor)
- CXCR2 (C-X-C motif chemokine receptor 2)
- CYBB (cytochrome b-245 beta chain)
- DISC1 (DISC1 scaffold protein)
- DLC1 (DLC1 Rho GTPase activating protein)
- DMXL2 (Dmx like 2)
- DNAJC4 (DnaJ heat shock protein family (Hsp40) member C4)
- DPYSL3 (dihydropyrimidinase like 3)
- DUSP6 (dual specificity phosphatase 6)
- FCGRT (Fc gamma receptor and transporter)
- FCMR (Fc mu receptor)
- FGFR2 (fibroblast growth factor receptor 2)
- FGR (FGR proto-oncogene, Src family tyrosine kinase)
- FLG (filaggrin)
- FRAT1 (FRAT regulator of Wnt signaling pathway 1)
- GABRR1 (gamma-aminobutyric acid type A receptor subunit rho1)
- GAL3ST3 (galactose-3-O-sulfotransferase 3)
- GCNT1 (glucosaminyl (N-acetyl) transferase 1)
- GIT2 (GIT ArfGAP 2)
- GNAS (GNAS complex locus)
- GPR183 (G protein-coupled receptor 183)
- GPR4 (G protein-coupled receptor 4)
- GRN (granulin precursor)
- GSN (gelsolin)
- HAL (histidine ammonia-lyase)
- HEATR9 (HEAT repeat containing 9)
- IFIH1 (interferon induced with helicase C domain 1)
- IGDCC4 (immunoglobulin superfamily DCC subclass member 4)
- IL13RA1 (interleukin 13 receptor subunit alpha 1)
- IL1RN (interleukin 1 receptor antagonist)
- IL31RA (interleukin 31 receptor A)
- IRF6 (interferon regulatory factor 6)
- ITGB2 (integrin subunit beta 2)
- ITGB7 (integrin subunit beta 7)
- JAK1 (Janus kinase 1)
- KBTBD11 (kelch repeat and BTB domain containing 11)
- KCNE3 (potassium voltage-gated channel subfamily E regulatory subunit 3)
- KIAA1671 (KIAA1671)
- KLF13 (KLF transcription factor 13)
- KYNU (kynureninase)
- LILRA2 (leukocyte immunoglobulin like receptor A2)
- LILRA5 (leukocyte immunoglobulin like receptor A5)
- LILRA6 (leukocyte immunoglobulin like receptor A6)
- LSP1 (lymphocyte specific protein 1)
- LYZ (lysozyme)
- MARCO (macrophage receptor with collagenous structure)
- MARVELD3 (MARVEL domain containing 3)
- MDGA1 (MAM domain containing glycosylphosphatidylinositol anchor 1)
- MMUT (methylmalonyl-CoA mutase)
- MTNR1A (melatonin receptor 1A)
- NCOA3 (nuclear receptor coactivator 3)
- NDRG1 (N-myc downstream regulated 1)
- NDST1 (N-deacetylase and N-sulfotransferase 1)
- NEXMIF (neurite extension and migration factor)
- NPC1L1 (NPC1 like intracellular cholesterol transporter 1)
- PAQR8 (progestin and adipoQ receptor family member 8)
- PDE3B (phosphodiesterase 3B)
- PDYN (prodynorphin)
- PHLDA3 (pleckstrin homology like domain family A member 3)
- PI16 (peptidase inhibitor 16)
- PIK3IP1 (phosphoinositide-3-kinase interacting protein 1)
- PINK1 (PTEN induced kinase 1)
- PIP5KL1 (phosphatidylinositol-4-phosphate 5-kinase like 1)
- PLB1 (phospholipase B1)
- PLXDC2 (plexin domain containing 2)
- PLXNA2 (plexin A2)
- PPP2R5A (protein phosphatase 2 regulatory subunit B'alpha)
- PRMT2IP (PRMT2 interacting protein)
- RCBTB2 (RCC1 and BTB domain containing protein 2)
- RELL1 (RELT like 1)
- RGS18 (regulator of G protein signaling 18)
- RHOU (ras homolog family member U)
- S100A8 (S100 calcium binding protein A8)
- S100A9 (S100 calcium binding protein A9)
- SAMHD1 (SAM and HD domain containing deoxynucleoside triphosphate triphosphohydrolase 1)
- SEMA3B (semaphorin 3B)
- SERPINA1 (serpin family A member 1)
- SIAE (sialic acid acetylesterase)
- SIGLEC14 (sialic acid binding Ig like lectin 14)
- SLC22A15 (solute carrier family 22 member 15)
- SLC2A9 (solute carrier family 2 member 9)
- SLC9A1 (solute carrier family 9 member A1)
- SLC9A9 (solute carrier family 9 member A9)
- SPMIP5 (sperm microtubule inner protein 5)
- SPNS2 (SPNS lysolipid transporter 2, sphingosine-1-phosphate)
- TAGAP (T cell activation RhoGTPase activating protein)
- TAS1R1 (taste 1 receptor member 1)
- TBXAS1 (thromboxane A synthase 1)
- THBD (thrombomodulin)
- THEMIS2 (thymocyte selection associated family member 2)
- TLE3 (TLE family member 3, transcriptional corepressor)
- TLR1 (toll like receptor 1)
- TLR4 (toll like receptor 4)
- TLR6 (toll like receptor 6)
- TMEM71 (transmembrane protein 71)
- TNFAIP2 (TNF alpha induced protein 2)
- TNFRSF1B (TNF receptor superfamily member 1B)
- TNIP3 (TNFAIP3 interacting protein 3)
- TOM1 (target of myb1 membrane trafficking protein)
- USH1G (USH1 protein network component sans)
- VIM (vimentin)
- VIT (vitrin)
- WDR25 (WD repeat domain 25)
- ZNF197 (zinc finger protein 197)
- ZNF540 (zinc finger protein 540)

Decreased expression (148):
- AARS1 (alanyl-tRNA synthetase 1)
- ADCY8 (adenylate cyclase 8)
- AGK (acylglycerol kinase)
- ALDH1A3 (aldehyde dehydrogenase 1 family member A3)
- ALDH1L2 (aldehyde dehydrogenase 1 family member L2)
- ANKRD20A1 (ankyrin repeat domain 20 family member A1)
- ANKRD27 (ankyrin repeat domain 27)
- ANKS6 (ankyrin repeat and sterile alpha motif domain containing 6)
- ARC (activity regulated cytoskeleton associated protein)
- ARFGAP2 (ARF GTPase activating protein 2)
- ARHGEF12 (Rho guanine nucleotide exchange factor 12)
- ARID2 (AT-rich interaction domain 2)
- ARL6 (ARF like GTPase 6)
- ARMCX3 (armadillo repeat containing X-linked 3)
- ARX (aristaless related homeobox)
- BMAL2 (basic helix-loop-helix ARNT like 2)
- BRIX1 (biogenesis of ribosomes BRX1)
- CAMKK2 (calcium/calmodulin dependent protein kinase kinase 2)
- CCND1 (cyclin D1)
- CDKN2C (cyclin dependent kinase inhibitor 2C)
- CEP70 (centrosomal protein 70)
- CFAP298 (cilia and flagella associated protein 298)
- CFHR4 (complement factor H related 4)
- CHRFAM7A (CHRNA7 (exons 5-10) and FAM7A (exons A-E) fusion)
- CHST11 (carbohydrate sulfotransferase 11)
- CHST15 (carbohydrate sulfotransferase 15)
- CNOT6L (CCR4-NOT transcription complex subunit 6 like)
- CSRP3 (cysteine and glycine rich protein 3)
- CUL7 (cullin 7)
- CUTC (cutC copper transporter)
- CYP2J2 (cytochrome P450 family 2 subfamily J member 2)
- DACH1 (dachshund family transcription factor 1)
- DDHD2 (DDHD domain containing 2)
- DDN (dendrin)
- DDX1 (DEAD-box helicase 1)
- DECR2 (2,4-dienoyl-CoA reductase 2)
- DENND10 (DENN domain containing 10)
- DIPK1B (divergent protein kinase domain 1B)
- DOCK7 (dedicator of cytokinesis 7)
- DTD2 (D-aminoacyl-tRNA deacylase 2)
- EARS2 (glutamyl-tRNA synthetase 2, mitochondrial)
- ECM1 (extracellular matrix protein 1)
- EFNA5 (ephrin A5)
- EIF1AX (eukaryotic translation initiation factor 1A X-linked)
- EIF2S2 (eukaryotic translation initiation factor 2 subunit beta)
- ELAC2 (elaC ribonuclease Z 2)
- ENPP3 (ectonucleotide pyrophosphatase/phosphodiesterase 3)
- ENTR1 (endosome associated trafficking regulator 1)
- ETV6 (ETS variant transcription factor 6)
- FASTK (Fas activated serine/threonine kinase)
- FBXO17 (F-box protein 17)
- FRG1 (FSHD region gene 1)
- GAR1 (GAR1 ribonucleoprotein)
- GPD2 (glycerol-3-phosphate dehydrogenase 2)
- GPRIN1 (G protein regulated inducer of neurite outgrowth 1)
- HMGCS1 (3-hydroxy-3-methylglutaryl-CoA synthase 1)
- HNRNPH1 (heterogeneous nuclear ribonucleoprotein H1)
- HOMER1 (homer scaffold protein 1)
- HOXA10 (homeobox A10)
- HOXA7 (homeobox A7)
- HSPA9 (heat shock protein family A (Hsp70) member 9)
- IARS2 (isoleucyl-tRNA synthetase 2, mitochondrial)
- IKZF1 (IKAROS family zinc finger 1)
- IL32 (interleukin 32)
- INHBA (inhibin subunit beta A)
- IRAK1 (interleukin 1 receptor associated kinase 1)
- IRF8 (interferon regulatory factor 8)
- KANK1 (KN motif and ankyrin repeat domains 1)
- KAT7 (lysine acetyltransferase 7)
- KCNA5 (potassium voltage-gated channel subfamily A member 5)
- KCNAB1 (potassium voltage-gated channel subfamily A regulatory beta subunit 1)
- KCNG1 (potassium voltage-gated channel modifier subfamily G member 1)
- KCNN2 (potassium calcium-activated channel subfamily N member 2)
- KCNRG (potassium channel regulator)
- KCTD9 (potassium channel tetramerization domain containing 9)
- KDM1B (lysine demethylase 1B)
- LMO4 (LIM domain only 4)
- MACROH2A1 (macroH2A.1 histone)
- MBNL1 (muscleblind like splicing regulator 1)
- MCHR2 (melanin concentrating hormone receptor 2)
- MEF2C (myocyte enhancer factor 2C)
- MEIS1 (Meis homeobox 1)
- METTL3 (methyltransferase 3, N6-adenosine-methyltransferase complex catalytic subunit)
- MIX23 (mitochondrial matrix import factor 23)
- MMP1 (matrix metallopeptidase 1)
- MTG1 (mitochondrial ribosome associated GTPase 1)
- NANOS1 (nanos C2HC-type zinc finger 1)
- NCOR2 (nuclear receptor corepressor 2)
- OPN4 (opsin 4)
- OSBP2 (oxysterol binding protein 2)
- PAICS (phosphoribosylaminoimidazole carboxylase and phosphoribosylaminoimidazolesuccinocarboxamide synthase)
- PALM2AKAP2 (PALM2 and AKAP2 fusion)
- PALS2 (protein associated with LIN7 2, MAGUK p55 family member)
- PARP8 (poly(ADP-ribose) polymerase family member 8)
- PFDN6 (prefoldin subunit 6)
- PFKP (phosphofructokinase, platelet)
- PGM3 (phosphoglucomutase 3)
- PIGW (phosphatidylinositol glycan anchor biosynthesis class W)
- PNPT1 (polyribonucleotide nucleotidyltransferase 1)
- POLE2 (DNA polymerase epsilon 2, accessory subunit)
- POLR1F (RNA polymerase I subunit F)
- POLR3G (RNA polymerase III subunit G)
- POLR3H (RNA polymerase III subunit H)
- PPP1R35 (protein phosphatase 1 regulatory subunit 35)
- PRR5 (proline rich 5)
- PUS1 (pseudouridine synthase 1)
- REEP3 (receptor accessory protein 3)
- RFTN1 (raftlin, lipid raft linker 1)
- RSAD1 (radical S-adenosyl methionine domain containing 1)
- RSPH10B2 (radial spoke head 10 homolog B2)
- SATB1 (SATB homeobox 1)
- SCMH1 (Scm polycomb group protein homolog 1)
- SERBP1 (SERPINE1 mRNA binding protein 1)
- SFPQ (splicing factor proline and glutamine rich)
- SGK3 (serum/glucocorticoid regulated kinase family member 3)
- SGSM3 (small G protein signaling modulator 3)
- SHISA2 (shisa family member 2)
- SKIDA1 (SKI/DACH domain containing 1)
- SLC25A15 (solute carrier family 25 member 15)
- SLC25A30 (solute carrier family 25 member 30)
- SLC3A2 (solute carrier family 3 member 2)
- SLC7A8 (solute carrier family 7 member 8)
- SNAPC1 (small nuclear RNA activating complex polypeptide 1)
- SNRPA1 (small nuclear ribonucleoprotein polypeptide A')
- SOCS2 (suppressor of cytokine signaling 2)
- SPAG1 (sperm associated antigen 1)
- SULT1C4 (sulfotransferase family 1C member 4)
- SUN1 (Sad1 and UNC84 domain containing 1)
- TAF4B (TATA-box binding protein associated factor 4b)
- TCF12 (transcription factor 12)
- TEAD3 (TEA domain transcription factor 3)
- TEC (tec protein tyrosine kinase)
- TEX11 (testis expressed 11)
- TIAL1 (TIA1 cytotoxic granule associated RNA binding protein like 1)
- TMEM209 (transmembrane protein 209)
- TMEM74 (transmembrane protein 74)
- TNFRSF8 (TNF receptor superfamily member 8)
- TOMM34 (translocase of outer mitochondrial membrane 34)
- TPM4 (tropomyosin 4)
- TTC7A (tetratricopeptide repeat domain 7A)
- TUBA4B (tubulin alpha 4b)
- UCHL5 (ubiquitin C-terminal hydrolase L5)
- URI1 (URI1 prefoldin like chaperone)
- USP12 (ubiquitin specific peptidase 12)
- WDR43 (WD repeat domain 43)
- WNT7B (Wnt family member 7B)
- ZBTB33 (zinc finger and BTB domain containing 33)
- ZNF286A (zinc finger protein 286A)
